CPC009 VCAP 6H-BRD-A42737819-10.0
Homo sapiens, Enrichr library LINCS L1000 Chem Pert

Set type: genes differentially expressed after treatment with a drug or compound
Resource: https://clue.io/

Up-regulated or higher (30):
BTNL2, CLEC1B, AOAH, VPS26C, NOTCH1, DSG2, CA12, BLM, ALDOA, BABAM2, NMT1, HDAC6, BEND5, ASPH, BLK, RC3H2, ALG12, MAN2B1, H4C4, APBB2, FOXG1, BCAT1, CFAP298, ALDH9A1, CACTIN,
ECEL1, CCDC91, CDK10, TBC1D31, DAXX

Down-regulated or lower (25):
- CCT8L2 (chaperonin containing TCP1 subunit 8 like 2)
- DCAF11 (DDB1 and CUL4 associated factor 11)
- DMAC2 (distal membrane arm assembly component 2)
- GMFB (glia maturation factor beta)
- ITSN1 (intersectin 1)
- KIF18B (kinesin family member 18B)
- LHCGR (luteinizing hormone/choriogonadotropin receptor)
- MACF1 (microtubule actin crosslinking factor 1)
- MAP4K5 (mitogen-activated protein kinase kinase kinase kinase 5)
- NPEPL1 (aminopeptidase like 1)
- NPRL3 (NPR3 like, GATOR1 complex subunit)
- NR4A3 (nuclear receptor subfamily 4 group A member 3)
- OGT (O-linked N-acetylglucosamine (GlcNAc) transferase)
- PNOC (prepronociceptin)
- POU4F2 (POU class 4 homeobox 2)
- PPP1R7 (protein phosphatase 1 regulatory subunit 7)
- PPP1R9A (protein phosphatase 1 regulatory subunit 9A)
- RFX5 (regulatory factor X5)
- RPA1 (replication protein A1)
- RREB1 (ras responsive element binding protein 1)
- SIGLEC8 (sialic acid binding Ig like lectin 8)
- SPICE1 (spindle and centriole associated protein 1)
- TBC1D1 (TBC1 domain family member 1)
- XPNPEP1 (X-prolyl aminopeptidase 1)
- YIPF1 (Yip1 domain family member 1)
